TESK1
Homo sapiens, Enrichr library LINCS L1000 CRISPR KO Consensus Sigs

Set type: genes differentially expressed after knockdown, knockout, mutation or overexpression of the named gene
Resource: https://maayanlab.cloud/sigcom-lincs/#/Download

Up-regulated or higher (246):
ABLIM1, ACKR3, ACOX2, ADAM9, ADD2, ADGRG6, AGR2, AGRN, AKR1B10, AKR1C3, ALAS2, AMIGO2, ANO1, AP1G2, AP3M2, ARHGDIB, ARL4A, ARMCX6, ATG14, ATP7B, BAMBI, BCHE, BLVRB, BPHL, BTG3,
CA12, CALR, CAPRIN2, CCDC92, CCNE1, CCNL1, CDC42, CDC45, CDR2L, CENPU, CFI, CHORDC1, CLDN3, CLDN4, CPOX, CREG1, CRIP1, DACT1, DDHD2, DEPP1, DESI2, DHRS2, DTL, DUSP3, ECHDC2,
EFHD1, ELOVL2, ELP1, EMX2, ENC1, EPHX1, ERBB2, ESR1, F2R, FAIM, FBXL2, FEZ1, FGFR3, FOLR1, FSTL1, FUCA1, GABRE, GALC, GATA6, GMFG, GPRC5A, HDAC9, HEY1, HGF, HIC2,
HMBS, HOXB6, HOXB7, HSD17B8, IARS2, ICAM2, ICOS, ID2, ID3, IFI27, IL32, ISYNA1, KANSL2, KDM3A, KDM7A, KRT18, KRT19, KRT7, LAMA5, LAMC1, LAMP5, LCN2, LEF1, LIPT1, LMCD1,
LMO2, LONP2, LRP4, LTF, MAGEA3, MAMLD1, MEST, MICAL2, MICB, MLF1, MMP11, MNAT1, MOB1A, MSLN, MSX1, MTA1, MUC16, MXRA7, MYB, MYH10, NAT1, NEK3, NEMF, NGDN, NME4,
NNMT, NOL11, NOP56, NPM3, NPRL2, NQO1, NR2F1, NSG1, NT5DC2, NUP43, OAT, OLFM4, OXA1L, OXSM, PARP2, PBK, PBX1, PCLAF, PCNA, PDE8B, PDIA6, PEG3, PELI1, PFDN4, PFKFB3,
PFN2, PGF, PI3, PLAAT3, PLAC8, PLEKHJ1, PLK2, PLS1, PLS3, PLSCR4, PNMA1, PNMA8A, PNN, POLE2, POLG2, POLR3G, POMZP3, PON2, POU2AF1, PPP1CB, PRAME, PROM1, PRP4K, PRR15L, PTGER3,
PYGL, QPRT, RAB11FIP1, RAB11FIP2, RCBTB1, RETSAT, RGS20, RHOBTB1, RPIA, RPP38, RSRP1, S100A7, S100A8, S100A9, SAMD4A, SCGB1D2, SCGB2A1, SCGB2A2, SCNN1A, SDF2L1, SEMA4C, SERPINB9, SHCBP1, SINHCAF, SLC39A4,
SLC46A3, SLC5A6, SLC75A1, SLCO1B3, SMAD1, SMAD7, SMYD3, SNCAIP, SNRPE, SPAG7, SPR, SREK1, SRSF11, SSB, STEAP1, STK17A, SUB1, SUCO, SUGCT, SULF1, TARBP1, TFF1, TFRC, THBS2, THUMPD2,
TIMELESS, TLE1, TNFSF4, TP53I3, TPBG, TRAF4, TRAF5, TRIP10, TSPAN12, TSPAN13, TYRP1, UBE2E1, USP48, VAMP1, VAV3, VTCN1, WDR43, WFS1, ZBTB38, ZDHHC17, ZNF266

Down-regulated or lower (247):
ABL1 ACOT7 ACSL1 ACTC1 ACTG2 ADAT1 ADGRE2 ADK AKT1 ALDH1A3 ALDH6A1 AMPD3 ANPEP ANXA11 AOX1 APLP2 APOD AQP3 ARFIP2 ASS1 ATF3 ATP1A1 ATP2A3 BAD BAG1
BCL2L13 BMP2 BRD4 C1R C5AR1 CA2 CAB39 CACNB2 CADM1 CCL4 CCN3 CDKN1C CFH CHGB CHI3L1 CLC COL14A1 COL6A2 COPA CPA3 CRISPLD2 CRYAB CTNNAL1 CTSC CTSH
CYFIP2 DBI DCTN4 DDAH1 DDX21 DENND5A DMAC2L DNAJC12 DPP4 DRAM1 DYNLRB1 EGR1 EIF1AY ETFB ETS2 FABP4 FAR2 FHOD3 FTH1 G0S2 GBE1 GBP2 GC GLUD1 GLUL
GNAQ GNMT GOT2 GPC3 GPNMB GTPBP1 HBEGF HMOX1 HNRNPAB HSD11B1 HSPA9 IDO1 IGFBP5 IL1B IL1R1 IMPA2 INSM1 IRS2 ITGA5 ITGA6 ITPK1 ITPR1 KDSR KIF3B KLK11
KPNA6 KRT1 KRT14 KRT17 KRT5 LAMP1 LAMP3 LAP3 LGALS3BP LGALS8 LITAF LOX LPAR1 LYPD3 MAFB MAFF MAN2A1 MAOA MAPK9 MAST4 MBOAT7 ME2 MFAP4 MGP MICALL1
MIF MOCOS MPHOSPH8 MSH6 MSRB1 MT1M NAPA NAV2 NDFIP1 NFE2L1 NLGN4X NPC1 NR4A1 NTRK2 NUCB1 OGFRL1 OPHN1 OXR1 P3H2 P4HB PACSIN2 PAPSS1 PARP8 PBX3 PDCD4
PDLIM4 PDPK1 PEG10 PIM1 PKP1 PLA2G2A PLCB1 PLPP1 PLTP PPFIBP2 PPL PPP1R3C PPP3CA PRUNE2 PSAP PTBP3 PTGS1 PTP4A1 PTPRN2 PTX3 PVALB PYCARD QPCT RAB13 RALBP1
RAP1A RASA4 RET RETREG2 RFNG RPS4Y1 RRAGD RRS1 RUBCNL S100A2 S100P SAR1B SCARB2 SCD5 SCPEP1 SCRG1 SDC2 SDC4 SDF4 SERPINE2 SFRP1 SIX2 SLC16A1 SLC2A6 SLC39A14
SLC39A8 SLC43A3 SLC4A4 SLC7A1 SLC7A11 SLCO3A1 SMCO4 SMPD1 SOD2 SOWAHC SPAG9 SPATS2L SPINK1 SPOCK1 STX4 SYBU TAGLN TAOK3 TARP TBC1D31 TBXA2R TCIM TCN1 TENT5A THBS1
TMEM59 TMPRSS2 TMT1A TNC TNFAIP6 TNFAIP8 TNFRSF1A TNFRSF21 TPM1 TPPP3 TRIM44 TSC22D1 TUBB6 TUT7 UBR7 USP11 WWP2 YBX3 YIPF5 ZKSCAN1 ZMIZ1 ZNF804A
